Promiscuous Dna-Binding Corrupts Diminishes GSE71396 1
Mus musculus, Enrichr library RNAseq Automatic GEO Signatures Mouse

Study: GSE71396
Set type: genes differentially expressed between conditions of a GEO RNA-seq study

Up-regulated or higher (250):
Abcb9, AC149090.1, Acacb, Acy1, Adam15, Adam8, Adamdec1, Adgrf4, Agtrap, AIM1, Akr1c18, Akr1c19, Alox5, Ankrd48, Ankrd6, Ankrd63, Apoc2l, Aqp1, Aqp8, Arhgef10l, Arvcf, Ass1, Atp6v0d2, Atp8b3, Bahd1,
Bbs2, C1qtnf4, C5ar1, Cacna2d2, Cacnb4, Capn1, Cbfa2t3, Ccdc160, Ccdc74a, Ccl2, Ccl3, Ccl4, Cdc42ep4, Cdhr5, Cfap157, Cgn, Cimap2, Cish, Cited2, Clec4n, Cox5b-ps, Cox6b2, Cpne5, Cracr2a, Crtc1,
Csnk2a1-ps3, Cxcl1, Cxcl10, Cyp4f40, Cyren, Dffb, Dmkn, Dnajb4, Dock2, Dyrk1b, Ecm1, Egln3, Ehd1, Emilin2, Epx, Fads3, Fahd2a, Fam110c, Fgf3, Fgr, Fhip1a, Flot2, Foxh1, Fth1-ps, Ftl2-ps,
Gadd45g, Galnt3, Gata2, Gbp3, Gdf3, Gga2, Glt28d2, Gm10076, Gm10313, Gm12168, Gm13341, Gm21596, Gm2420, Gm4294, Gm4374, Gm4459, Gm5424, Gm5526, Gm5855, Gm6368, Gm7125, Gm7251, Gm8141, Gm9726, Gng2,
Gpnmb, Gpr132, Grap2, Hba-x, Hbb-bh1, Hbb-bh2, Hmgcs2, Hmox1, Hspa1a, Hspa1b, Hydin, Ifi204, Ifi209, Ifit1, Ighe, Il4ra, Impdh1, Inf2, Insl6, Insyn2b, Irf7, Kbtbd12, Kcnip2, Kcnk12, Kctd14,
Kifc2, Klf13, Klhl30, Kmt5c, Larp4b, Lasp1, Lilrb4a, Lilrb4b, Llgl2, Lpin1, Ltc4s, Micall2, Mob2, Mogat2, Mpo, Mroh5, Mt3, Psap, Mvp, Mx2, Nars1, Nck2, Nhsl3, Nrtn, Oaf,
Ocstamp, Pacs2, Paqr4, Parvb, Parvg, Pccb, Pdzk1ip1, Pfkfb4, Pgam1, Phlda1, Pi4kb, Pitpnm1, Pkp3, Plek2, Plpp7, Pnpla2, Pou2f2, Ppm1f, Ppp1r13b, Ppp3cc, Prkab1, Psca, Ptger3, Ptrh1, Rab3ip,
Rasal3, Rbx1-ps, Rftn1, Rfx5, Rhpn2, Rimbp3, Ripor3, Zfp36, RP23-74O12.6, Rpl19-ps12, Rpl3-ps1, Rps8-ps1, Rras2, Rtn4, Rtp4, Sack1g, Sars2, Scand1, Scrt1, Sct, Serinc2, Serpina3g, Serpine1, Serpini1, Sfi1,
Shf, Shisa5, Shisal2b, Sirt2, Skap1, Slc11a1, Slc15a3, Gda, Slc30a1, Slc37a1, Slc39a14, Slc44a2, Slc5a10, Slc5a6, Slco2b1, Smim3, Smox, Snx15, Spef1l, Sqstm1, Srxn1, Sstr5, Stat3, Sult5a1, Szrd1,
Me1, Tgtp1, Ticam1, Tinagl1, Tmem140, Tor3a, Tppp3, Tpt1-ps5, Trarg1, Treml4, Trpc5os, Tspan13, Tspan18, Tspoap1, Ttc16, Ttc39a, Tuft1, Uros, Vgf, Vps37b, Wipi2, Wnt3a, Xaf1, Xpnpep1, Zfyve9

Down-regulated or lower (250):
4921513I03Rik, 6030458C11Rik, 6030468B19Rik, Abcg4, Ache, Acot11, Acp5, Acss2, Adcy7, Agfg2, Ahi1, Aknad1, Aldh3b2, Ampd3, Ankle1, Ankrd9, Aplf, Apol10a, Apol11b, Aqp3, Arhgdig, Armc9, Arrdc2, Atg4a, Atp8a1,
B3glct, B3gnt3, Bbs1, Bcl11a, Bsdc1, Btg2, Btnl10, Cacna1g, Camsap2, Caskin2, Cast, Cbx7, Ccdc34, Ccl22, Ccrl2, Cd209f, Cd46, Cd55, Cdc25b, Cdkn2c, Cdr2, Cercam, Cfap57, Chac1, Chga,
Clcn2, Clgn, Cnnm1, Cntn3, Col22a1, Ctnnal1, Cttnbp2, Dclk2, Ddx59, Dek, Dhrs11, Dmc1, Dmtn, Dnaja4, Dnase1l1, Dok4, Dusp1, Dusp8, E2f2, E2f4, Ehbp1l1, Endod1, Erbb4, Erfe, Evpl,
F930017D23Rik, Fam220a, Fam234b, Fam53b, Fap, Fbxl9, Fbxo10, Fgf13, Fn3k, Fn3krp, Foxo4, Frmpd1, Gfap, GM10025, Gm11620, Gm15429, GM15662, Gm38393, Golph3l, Gpr146, Gpr150, Gpr155, Gprc5d, Gpsm2, Gramd4,
Grhl1, Grifin, Gucd1, H1f3, Hdac7, Hemgn, Hmgb1-ps2, Hsd3b6, Ift140, Il1rl1, Il4, Kctd7, Kif18a, Mpp1, Klf11, Klhdc8b, Klhl12, Klhl17, Lbr, Ldlrad4, Leprot, Lfng, Lmbr1, Lmo2, Lpcat1,
Lrrc56, Lztfl1, Mab21l3, Mafk, Marchf8, Mc2r, Meiob, Mtfr1, Muc6, Myh7b, Myo15a, Myo1d, Mzt1, Nacad, Nanos1, Napepld, Natd1, Nde1, Ndrg4, Neu3, Nphp1, Nrarp, Nup210, Nxpe1-ps, Nxpe2,
Nxpe4, Or51m1, Orc2, Orc5, Osbpl1a, Otub2, Pabpc4, Paqr6, Pbx3, Pcyt1a, Pdia2, Pheta2, Phlda3, Pi4k2b, Pidd1, Pigq, Pip4k2c, Pkd1l1, Pkhd1l1, Pklr, Plekhg5, Pms2, Ppp1r9b, Prxl2a, Rab43,
Rad23a, Radx, Rap1gap, Rbm44, Relt, Rgcc, Rgs9bp, Rlig1, Rnasel, Rnf17, Rragd, Runx1t1, Samd11, Scml2, Scoc, Sh2d4a, Sh3tc2, Shb, Shc4, Slc14a1, Slc16a1, Slc1a5, Slc22a21, Slc22a4, Slc25a21,
Slc25a37, Slc25a38, Slc26a1, Slc2a4, Slc30a10, Slc38a5, Slc39a8, Slc43a1, Slc4a5, Slc5a2, Slc66a2, Slc67a2, Slc6a17, Slc6a20a, Slc6a20b, Slc71a2, Sowaha, Sphk1, Sppl2b, Steap3, Stk32a, Stom, Stx2, Svip, Sypl2,
Syt14, Syt2, Tab3, Tac2, Tbccd1, Thra, Tmem120b, Tmx1, Tnfaip2, Tnfrsf14, Trim10, Trim59, Tspan15, Tspo2, Ubac1, Ubxn2b, Unc13d, Unc5cl, Wdr91, Xpo7, Zdhhc24, Zfp239, Zfp341, Zfp367, Zfp667
